Organism: Homo sapiens
Source: Harmonizome dataset LINCS L1000 CMAP CRISPR Knockout Consensus Signatures
Set type: gene perturbation
Association: gene-gene associations by differential expression of gene A following perturbation of gene B
Measurement: gene expression by L1000 assay

Increased expression (250):
TACSTD2, XPO7, SPRED2, XIC, CRYBG1, ALCAM, A2M, ZFP36L2, DEFB1, DAXX, FIS1, RBM34, SORL1, AKAP12, MSMB, SPARC, FEZ1, PRKCA, MXI1, CSRP2, PLCB1, MSLN, MAOB, RPS6KA2, SCGB1A1,
AQP1, SEMA5A, CX3CL1, TM9SF3, LAMP3, GNAQ, TGM2, RGCC, KRT14, GPM6B, TARBP1, GRB7, SPRR3, LRP4, GYPC, ALDH5A1, TSC22D1, RMND1, KRT15, PALLD, UBXN7, SELE, ANO1, CYP4B1, DHRS3,
NT5E, DEPP1, SLC12A1, LAMC2, SERPINA1, TFAP2C, RFNG, CDK14, TOMM20, EMP2, GLOD4, ITGBL1, SETD5, MT2A, IMPDH2, MT1X, KIF5C, TNS1, IGFBP2, BCL6, LRIG1, ABCG2, ADIRF, TRAF4, MOXD1,
SH3YL1, CLDN10, ENO2, BHLHE41, GANAB, PNMA8A, EDN3, TAGLN2, BFAR, SPOCK2, LINC00623, SLC5A6, AUTS2, CAPG, IL2RG, CSTA, ABLIM1, ZYX, MARCHF8, SOBP, COG7, RETREG3, ARHGEF3, MT1H, EPRS1,
PITPNC1, MT1G, APOLD1, SFTPC, MT1E, ACAA1, ABAT, TP63, SFRP1, SORD, LRRFIP1, TNFAIP3, STOM, ATP1A1, DIAPH2, NTRK2, HSPA1A, MT1HL1, KRT13, EPS8, ERGIC3, ENTPD1, OXTR, PKD1P1, COPS7A,
BPHL, SERINC5, FBP1, IGSF3, KIFAP3, PEBP1, RBMS1, ADD3, AHNAK, KCNN4, TP53I3, WNK1, SGPL1, NPIPA1, ITGB4, GNAS, PDE4B, NRN1, CLDN8, ACOT7, LPP, DLST, ATP2B4, SYT11, DNAJC7,
MT1F, KRT5, MARF1, PLEKHA1, ETHE1, AQP3, WDTC1, ZNF395, CHST11, LTBP2, EIF6, PEX11B, GADD45B, KRT6A, ASAP1, CCDC47, NES, LDB2, HSP90AA1, OSMR, DPYS, PRPF19, OGDHL, TARP, ATRN,
ERLIN1, NEBL, PGAP3, BMP7, DHTKD1, PLPP3, FGFR3, CACNA1D, BAX, CYP4A11, SFTPA2, HSP90B1, PRNP, CFDP1, TCF25, SPPL2B, FLRT3, TRIM29, EIF4B, FOSL2, TNFRSF21, HK1, ITGA3, KCNJ16, XPNPEP1,
MPO, PEA15, CAPNS1, FXYD3, GPRC5A, PDAP1, JADE1, UMOD, GNPTAB, UFC1, RPL14, SLIT1, PRAME, OGA, MCCC1, IFI27, HSPD1, HILPDA, CYP1B1, GREB1, MGP, MLF2, GNA13, SLC4A1, MTMR4,
PTN, SERPINB4, ALDH1A2, PCTP, SALL1, SARS1, RNF187, SPRR1B, MSMO1, RSL1D1, CPT1A, SAP30BP, SMARCD2, KLHL27, PLCE1, ECPAS, HMBOX1, PTPRZ1, MTARC2, ELANE, ACOX1, LY6D, FKBP4, RBM5, CES1

Decreased expression (249):
MAP7, RTN2, TNNT1, MB, GNG11, HS2ST1, PLA2G2A, CD36, GAS1, CPB1, ACTA1, AMIGO2, CKM, CHAC1, CILP, G0S2, CGA, CLEC2B, PDLIM3, IFITM1, CKS2, COMP, MYL1, TMEM126B, SLN,
SST, AGR2, ADIPOQ, MMP1, S100P, NID2, PRKAR2B, TTN, TNNC2, TGFBI, EVI2A, IDO1, SLC38A1, PHACTR2, MYBPC2, TIMM22, SKIC2, PYGM, FST, RBFOX1, TMEM70, MYH2, GPX3, MLLT3, LCN2,
ATP8A1, CITED2, HMGN3, GNAO1, TNNC1, CDKN1C, RHOBTB3, KLHL41, AGT, MYL2, MYOT, ACTC1, SPINK4, TAGLN, TUBA4A, ASPH, NAV3, CXCL11, PLIN1, TMEM158, CLEC7A, CD52, CXCL9, PPP1R1A, ENO3,
MIR22HG, MYL11, LYN, GBP1, TNNI2, ADGRG2, STK26, PLXNC1, TSPAN13, CAPZA2, CCL8, P3H2, RPS4Y1, KCTD14, TNNI1, RPA3, KCNE4, PLAAT3, PYCARD, PCP4, NRCAM, FRZB, BIN1, GJA1, TMEM14A,
CA3, KRT23, CIDEC, DLK1, KRT20, AZGP1, TMEM165, SKAP2, PLK2, REG1A, AKR1C3, PROM1, WTAP, ATP6V1D, E2F2, NAMPT, PTP4A3, DSE, DES, PMP22, CD69, APOBEC3A, RTN3, SERPINF1, DCK,
MGAM, CKAP4, RCAN2, TENT5A, MTCL1, PLPP2, INSM1, CRY1, PDGFD, ACTR3, EPB41L3, RSAD2, CDC20, PLCXD1, HSPB8, PLS3, ACTN2, TCL1A, AGPAT2, CRYAB, MAD2L1, CLCN4, CCND2, CSRP3, RNASE1,
CLCA1, OAS1, TGFB1, MBL2, RIN2, SUB1, ENPP1, TAX1BP3, SNAI2, APOBEC3G, GSTM3, ATP5MG, PHYH, LGR4, TNNT3, EREG, LDHA, PGK1, COL5A1, ZNF91, LGR5, SELENOP, H2AZ1, CCNG2, C4BPB,
PLK1, ALDH1A1, AAMDC, WNT11, CYP26B1, LYZ, AURKB, ADM, PLOD2, SPINK1, KLF10, NINJ2, SCGB1D2, VPREB3, CLIC3, PTPRC, ALOX5, PPP1R2, PCSK6, RARRES2, ARPP19, GATA6, APOBEC3B, ZFPM2, PSMC6,
CALB2, GRK5, BSG, CXCL3, COL5A2, NPM3, PTK2, H1-2, TARDBP, SLC29A1, CD320, DUSP1, SNHG14, DCLK1, SLCO4A1, F2RL1, CXCL14, CYTL1, FLNC, TNMD, WASHC4, CALCA, OASL, THAP12, COXFA4,
CRISP3, SAMSN1, STX3, PDE10A, COL10A1, UBE2M, ATP2A1, AKR1B1, MEST, NUPR1, LRP2, TSPAN12, SELENOF, THBS1, PROCR, OGFRL1, AK1, ELOC, GLS, LDB3, NCOA2, TULP4, MAPK6, CIDEA

Gene set: SCN10A
sodium channel, voltage gated, type X alpha subunit. The protein encoded by this gene is a tetrodotoxin-resistant voltage-gated sodium channel alpha subunit. The properties of the channel formed by the encoded transmembrane protein can be altered by interaction with different beta subunits. This protein may be involved in the onset of pain associated with peripheral neuropathy. Alternative splicing results in multiple transcript variants. [provided by RefSeq, Jun 2014] (NCBI Entrez Gene Database, 6336)
Link: https://ncbi.nlm.nih.gov/gene/6336
